Set: ENPP2
Species: Homo sapiens
Database: Harmonizome dataset LINCS L1000 CMAP CRISPR Knockout Consensus Signatures
Description: ectonucleotide pyrophosphatase/phosphodiesterase 2. The protein encoded by this gene functions as both a phosphodiesterase, which cleaves phosphodiester bonds at the 5' end of oligonucleotides, and a phospholipase, which catalyzes production of lysophosphatidic acid (LPA) in extracellular fluids. LPA evokes growth factor-like responses including stimulation of cell proliferation and chemotaxis. This gene product stimulates the motility of tumor cells and has angiogenic properties, and its expression is upregulated in several kinds of carcinomas. The gene product is secreted and further processed to make the biologically active form. Several alternatively spliced transcript variants encoding different isoforms have been identified. [provided by RefSeq, Aug 2008] (NCBI Entrez Gene Database, 5168)
Link: https://ncbi.nlm.nih.gov/gene/5168
Set type: gene perturbation
Association: gene-gene associations by differential expression of gene A following perturbation of gene B
Measurement: gene expression by L1000 assay

Increased expression (249):
LTF, MAGEA3, G0S2, S100A8, F3, CHI3L1, PCNA, SLPI, AZGP1, DEFB1, MT1X, KRT23, LYZ, S100A9, HSPA1A, TMEM45A, KRT17, PROM1, CLU, CP, ORM1, KMO, CFB, AHSG, MAGEA12,
NFKBIE, BEX1, NPY1R, APOB, POLR2D, FGG, ARG1, MGLL, FABP7, SERPINA5, GABRP, KRT15, UGT2B28, SERPINA1, ALB, GARS1, CXCL8, SAA4, DLK1, CRYAB, SELENOP, AQP9, TMT1A, KRT14, GPRC5B,
SCAND1, FGA, WASHC4, CYBA, ACSL1, RELB, BIRC3, STEAP3, DHDDS, PLIN1, PDLIM4, FGB, SLC25A46, CIAO3, ADGRG2, APOA2, VNN1, CPM, DEPP1, CXCL13, IGFBP1, SOX9, DUSP5, IFI6, SLC25A13,
ZNF91, MT1HL1, CHI3L2, SNRPB, KYNU, MMP9, SOD2, CA2, ADIPOQ, IL32, ARMCX6, HSD17B2, TNFSF10, COL9A3, STC2, RGL1, ITIH2, POU2AF1, SERPINA3, UCP2, LGALS3BP, MCOLN1, RARRES1, GATM, PFN2,
CCL20, CSTA, AGT, LY75, EIF5A, MT1F, PLSCR1, MT1H, PLIN2, CSRP3, RTN2, PIP, FGFR1, CALML5, PHLDA1, MAGEA1, RRAGD, RNH1, ELOVL2, EHHADH, UGP2, MT2A, ARMCX3, HLA-C, ADRM1,
MAFB, PDPK1, ANPEP, ADAM9, DCT, SPRED2, CTSG, ARPC1B, HAL, CAV1, ALDH2, DEFA4, LMO2, KLHL21, STAB1, PLIN3, HBD, CIDEC, MT1E, CRP, HAMP, SUB1, SMYD2, RPA3, GLDC,
SERPING1, S100A12, CYP26B1, ITIH3, NES, A2M, COL6A2, APOC2, ERAP1, YWHAB, AMBP, PRSS21, PFKFB3, PPIF, PSMD10, NFIC, NCOA4, TNFAIP2, TUBB2A, PPP1R1A, APMAP, PEG10, PRKCB, ST3GAL6, MT1G,
LST1, AFP, ACTN1, GPD1, SOX10, TM4SF4, CRK, CAV2, ANO1, IGF2BP3, CDC20, CYBB, SPHK1, MPP1, H2BC5, CCNH, LEP, TRH, TSPYL5, GGH, LOXL2, NAB1, NRIP3, PIPOX, SERPINF1,
TCEAL9, NXT2, MZB1, KRT19, PLAAT3, NPL, ST6GAL1, CEBPB, CHRDL1, ANGPTL2, CIDEA, OLFML2B, SERPINE2, APOD, TMEM70, KLF6, BTG1, CTSA, RARRES2, MCM2, SERPINA7, HSD11B1, TMEM158, SH3TC1, ERGIC2,
LCP1, CKS1B, LY6E, ELANE, SNRPB2, FXYD2, GCLM, CD40, OAT, PLTP, H2AC6, MIA, CLDN1, MSMB, ADSL, NHERF1, APOC3, ZIC1, TM4SF1, BCL2A1, DNAJA3, DUSP3, RIN2, KRT5

Decreased expression (250):
MAP7, AUTS2, GATA6, E2F2, AMIGO2, MAOA, CTSZ, NDNF, PTGIS, XIC, TCF21, MYH11, PLN, ESRP1, CDC42EP3, LRRN3, NVL, SFRP4, ADI1, WT1, HPGD, PBX3, ATP8A1, AGR2, GALNT10,
SLC39A8, NKX2-1, SPINT2, AOC1, PPP3CA, NR4A2, CST1, PLAT, DSP, NELL1, FBP1, MICAL2, CLIC5, PLXNA2, TGFBR2, COLEC12, BMP7, SCNN1A, TBX2, LEFTY1, SST, ABCC4, SOX17, EHF, PRKCA,
RAB23, ENC1, CLCA1, SRC, EPHB2, LPXN, F2RL1, HSD17B6, CDH1, NEDD9, ECI2, PAPSS2, COBLL1, ARHGEF3, ANOS1, SYT1, TIMP3, MMP12, TGFBR3, ZNF395, AMACR, DACH1, B4GALT4, KRT20, LAMP5,
CEACAM5, GABRA5, FZD5, MLPH, GCG, KLHL23, CYP2B6, TMEM47, SPINK4, SEMA3C, AQP4, CELSR1, UGT2B17, GALNT12, COL4A6, LTBP1, TOX3, CEACAM6, S100A10, TPM2, GUSBP3, PTPRN2, CD9, TMPRSS2, SLC44A4,
CD200, DPYSL3, PDZRN3, NEBL, MEIS1, SULF1, NUSAP1, PRKD1, EPHA4, ITGA6, IGFBP2, LMO3, NR1D2, SIK1, PCSK1, TCIM, GPC4, ABCC3, PLPP1, PTPRM, SPON1, EMX2, CYB561, ZNF589, GALNT11,
TRAF5, TMEM35A, CGRRF1, UNC13B, ITPR1, FOXF1, MAP2K6, FHL1, FGF7, ACSL5, SNAP25, SUCLG2, FOXA2, CH25H, CDH17, STON1, SLIT1, GPR161, SCGB1A1, RGCC, HOXB6, PAWR, IMPA2, DEFA5, CLEC2B,
SLC16A4, MMP3, ACTG2, ODC1, GAB2, DEGS1, CAVIN2, FOXF2, SERPINB6, SFTPD, WDR26, SLC47A1, TAC1, ANKS1B, RFNG, GJA1, OGN, MAP3K5, CALB1, AEBP1, GULP1, ATP2C2, RNASE1, HAS2, CACNA2D2,
ADCY7, ADAMTS1, ERBB4, CALD1, CACNB2, COL10A1, SFTPA2, SI, ZFHX3, APOLD1, ATP2A2, OTULINL, PAM, LOC105375355, BAG2, KRT6A, CCL11, NDRG1, SCGB2A1, ITGA8, APH1A, ERMP1, FNBP1L, CNIH4, MAST4,
ACP3, SPOCK2, KDM6A, BMP6, TCEAL2, MFAP5, SLCO2A1, RPIA, ECPAS, DAPK1, GREM1, PLA2G2A, CTNND1, STX3, FMO5, FBXO11, SH3YL1, ZNF83, DOCK9, SLC4A4, MMP28, PAK1, AKT3, ADGRF5, PRR5L,
EIF4G3, TTC19, NR4A1, CERS6, CDH11, ZDHHC11, NPR3, FUT8, MOAP1, MUC4, GPM6A, DAB2, STAP2, PNMA2, GPR183, LPCAT1, IGFBP6, DPP4, PGC, CSGALNACT1, CIAPIN1, TNNC1, TCAF1, SVIL, AQP1
